# SA-102787

Organism: Homo sapiens
Source: Enrichr library LINCS L1000 Chem Pert Consensus Sigs
Set type: genes differentially expressed after treatment with a drug or compound
Resource: https://maayanlab.cloud/sigcom-lincs/#/Download

Up-regulated or higher (245):
ENPP1, ABLIM1, DUOX2, ASPN, NOTCH3, REG1B, ADIRF, SHLD2, MXRA5, FRZB, TNFAIP6, APOA2, NR5A2, FAR2, F2RL1, ITM2A, E2F3, L1TD1, CD93, MXRA8, CRP, PRKCQ, COL3A1, TSPAN6, RCAN2,
RBPMS, ZNF395, CAVIN1, PSMD2, GJA4, LCE2B, BGN, MAN2B1, IER2, DDX21, THBS1, PCOLCE, SLC27A2, DLC1, TENT4A, PLPPR4, NCF4, TPSAB1, DCT, TXN, LUM, APOH, KPNA2, LGALS4, TMEM204,
FST, CD14, TXNDC9, NOL11, PLS3, CPA3, NFATC1, COMP, MAP7, CCL19, SPINK4, EPCAM, FCGBP, FABP1, CLIC5, FAM162A, FGL1, NUP85, SCGB2A1, GGA1, TSPAN4, ADGRF5, ASRGL1, FXR1, SCGN,
CHEK1, UGT2B17, GGCT, DSG1, ADAM28, PLSCR4, MRPS30, HMGCS1, NID2, LMCD1, CHAC1, FN1, CDH11, ABCA8, MKNK1, TMEM176B, MFAP2, PDGFRA, ERG, PMP22, SFPQ, REG3A, KCNE4, DNAJB6, CX3CR1,
ARHGAP15, GRAMD4, HEPH, TFF3, SNX7, HPGD, PSMD11, UBE2C, AVL9, SCAND1, SERPINB3, MUC2, KBTBD2, IGFBP4, SLC29A1, HDC, PLK1, SNRPG, APOLD1, CHMP2B, COL15A1, DUSP7, AQP1, ICAM2, YTHDF1,
NTS, SAMSN1, MBP, FHOD1, TLK2, KRT1, PDGFD, TEK, KRT20, IFI27, GCG, COX7A2, PLSCR3, ZFP36L2, CDC20, HTRA1, TYRP1, TMEM176A, LSM5, DSC1, CD36, MANSC1, TXNL1, MRPS33, SOX9,
CALML5, TCIRG1, TTR, ZNF552, PELI1, THY1, RNASE6, UTP11, ZC3HAV1, TAGLN, NNMT, PTPRN2, AGTR1, PFDN4, CLEC2B, PCSK1, EBNA1BP2, BEX3, NES, RAD9A, IFIT1, PODXL, PCDH17, GIMAP6, SPINK2,
S100A10, LRRN3, UBR7, NCOA2, SLC75A1, ID1, SWAP70, GALNT6, STAB1, TENT5A, SUMO3, SERPINB4, EDNRB, RGS16, SLC43A1, TYMP, HAL, OLFML2B, DKK1, BMPR1A, KLK5, TM4SF1, CLNS1A, DAPK1, GATA3,
TESC, LRRC15, CAMKK2, CXCL12, MYO6, CXCL14, MYO1B, PDGFRL, SPINK1, C3, CGA, CKS2, CCR2, SPRY1, PON3, CPNE1, MAST4, DPYSL3, CRIP1, PLCXD1, FILIP1L, IGFBP6, PMEL, NIT2, RGS5,
EXOC3, TPSB2, COL6A3, OLFML2A, SLIRP, PRSS3, GGT1, MYRF, NDUFB1, FKBP9, THBS2, AHSG, RNASE1, THBD, FLG, RGS10, MTUS1, IFI6, SERPINF1, LXN

Down-regulated or lower (246):
SPATS2, FOXC1, ALOX5, LIMA1, YPEL5, EFHD2, CRYM, RGCC, CHI3L2, CXCL8, NUPR1, S100A2, PRF1, PRMT1, TRAF4, BLCAP, ZBTB18, GAD1, RNF167, HACD3, SPOCK1, KPNA4, IGF2BP3, HP, MYC,
MFF, CITED2, DUSP14, OXTR, GPX3, RASGRP1, ALDH1A3, KRT19, DAZAP2, STK32B, HBB, CYP1B1, ZNF318, HLA-G, GPATCH8, CCL4, CHI3L1, CDK14, MPO, MAGEA3, WFDC2, PRKCZ, MLF2, BCL7A, FZD7,
ADM, PFKFB3, LYST, BAZ1A, FCGR3B, DRC9, EXPH5, DHRS3, PIK3CA, PYGL, GNG7, POU2AF1, PIP5K1A, TARP, ACSF2, COTL1, MTMR1, ZNF365, SERPINE2, NPTX2, WASF1, FOSB, SYT17, RBM38, ZNF232,
CADPS2, MMP12, CES2, PDE4A, WNT5A, ADAM22, ARG2, CD9, DNAJC6, MT2A, MPDU1, SOCS2, IL6ST, LTF, SUSD4, MMP7, GTF2H4, PDE6D, NR3C1, PFKP, CRISP3, LRBA, HLA-DQA1, TLE5, HMOX1,
FSD1, SEL1L3, SFTPA2, CHRDL1, DEFB1, ISOC2, ZFP36L1, TGFA, ALDH1A2, WWOX, COCH, RAB4A, CCNB1IP1, GPNMB, SLPI, RBM15B, SCNN1A, SLC24A3, KLHL21, TMED9, PEA15, STC2, TTC3, SERPINA3, GABARAPL1,
ARFIP2, RNF130, FOSL1, ZDHHC17, HLA-DMA, HOXD11, SOBP, KAZN, SEMA3C, PENK, CYP2E1, GDI1, MAGEA6, RAB40B, EGFL6, CHST2, IGFBP2, SYT1, CS, ACSL1, NACC2, HSD11B1, KRT13, KCND3, SFRP1,
FADS3, FBXL5, PEG3, FAM3C, AZGP1, ADO, SFTPB, PCLO, DNMT1, GNAS, DUSP5, AKAP12, CAV2, MAGEB2, CSTA, CRNN, IGFBP5, MSMB, PARP2, TRAM1, GPD1L, ALDH3A2, SLC38A1, M6PR, FXYD3,
BPGM, MPPED2, TGM2, GLUL, GZMA, SCGB1A1, NR0B1, RHCG, GRAMD2B, PPM1H, ANXA6, RETREG1, TBC1D9, GABRP, SLC4A1, CTSL, EYA2, FTH1, ST6GAL1, FHL1, FUT9, KRT15, SLC14A1, SOD2, CNPPD1,
CDH3, TYRO3, HSPH1, PDIA3, CCL5, CKB, PSAP, PCP4, TSPAN5, CA11, PIN1, PRKAR2B, CCL18, BLNK, TCL1A, APBA2, IL1RN, LEPR, COLEC12, FGF9, CTSB, IFI30, RRAGD, CAV1, GPR137B,
IRF2, MME, BATF3, SLC7A8, GNLY, DST, TRIB2, PLAAT4, PPIG, PIK3R1, CXCL13, FAM171A1, MREG, GREB1, GABBR1, FMR1, SH3GL3, G0S2, PRKAG1, MAOA, MEIS1
